# AZD-8055_SNU-1

Organism: Homo sapiens
Source: Harmonizome dataset Tahoe Therapeutics Tahoe 100M Perturbation Atlas
Set type: drug perturbation
Association: gene-drug perturbation associations by differential expression of gene following drug perturbation
Measurement: gene expression by RNA-seq

AZD-8055 perturbation in SNU-1 cell line (Tahoe Therapeutics)

Increased expression (100):
PKM, NFAT5, ADAM10, BMP10, VCL, EML4, SOX6, AHNAK, HSPA8, ITGB1, EZR, EEF1A1, MINDY2, SPATS2L, ZEB1, FLNB, TMSB4X, ALDH3A2, TASOR2, TJP1, GLI3, EIF4A2, TM4SF1, EEF2, CITED2,
DUSP4, MYO5C, FER1L6, LMCD1, ZNF608, PRPF38B, ENO1, PLK2, PGK1, HSPH1, RFX3, ZNF438, EPS8, EFNA5, FAM91A1, EIF4G2, SERPINB1, CYB5B, ITGA10, STAU1, BRWD1, SHC1, CAMTA1, TXNRD1, LOC112694756,
PYGB, SOX9, BMP2K, MACF1, MYO5A, SPTAN1, CAMKMT, TBC1D22A, KAT6A, FOXP1, UBQLN1, ZC3H11A, NCEH1, TOB1, TSC22D1, RNF145, LOXL3, ITGA6, PUM1, CCND1, RPS18, SRRM2, SETD5, TOP2B, PIWIL1,
ERO1A, LIMD1, AFF4, RB1, ZNF217, USP47, UNC5C, RAB27B, CLTC, UNC13A, CRY1, UBR5, PTPRG, ARIH1, AKAP11, TRIM24, TACC2, ONECUT2, GCNT1, BRD2, SPRY2, KDM3A, ABHD12, DUSP6, NUFIP2

Decreased expression (100):
PDE4D, RPS6, PTMA, RPS8, ACTG1, MTHFD1L, IMMP2L, ENOX1, RPL37A, RPL35A, INPP4B, DIAPH3, RPS19, RBMS3, EIF1, RPLP2, TPT1, RPL36, ITSN1, PNISR, RPL31, RPL23, B3GALT1, SAMD4A, RPL13A,
NAP1L1, GAPDH, NAV2, LPP, B2M, RPS27A, RPS13, RPLP1, SYNE2, RPS3, RPS23, VIM, MKI67, RPL9, RPL7A, RPS25, RPL11, HSPB1, FNIP1, BTBD9, CENPF, RPL34, SMC4, MT2A, PDE4B,
RPL37, NF1, RPLP0, TMSB10, TRIO, KPNB1, ZCCHC7, FTL, ZBTB20, MAP4, RPS12, DPYD, RPS5, RPL26, EIF5B, TPM4, CAMK2D, ATRX, RPS27, BACH2, RPS21, NMD3, RPL19, HNRNPH1, RPS24,
TOP2A, RAD51B, AGAP1, ANXA2, DIAPH2, EHBP1, GPHN, RPL28, WSB1, RPS29, S100A6, HSPA5, ATF4, RPS15, AKAP9, BCAS3, PLCE1, CEP112, RPL30, RASAL2, RPS11, EXOC4, PBX3, RPL8, CPLANE1
